# SORL1

Organism: Homo sapiens
Source: Harmonizome dataset LINCS L1000 CMAP CRISPR Knockout Consensus Signatures
Set type: gene perturbation
Association: gene-gene associations by differential expression of gene A following perturbation of gene B
Measurement: gene expression by L1000 assay

sortilin-related receptor, L(DLR class) A repeats containing. This gene encodes a mosaic protein that belongs to at least two families: the vacuolar protein sorting 10 (VPS10) domain-containing receptor family, and the low density lipoprotein receptor (LDLR) family. The encoded protein also contains fibronectin type III repeats and an epidermal growth factor repeat. The encoded protein is translated as a preproprotein and likely plays roles in endocytosis and sorting. There may be an association between expression of this locus and Alzheimer's Disease.[provided by RefSeq, Sep 2010] (NCBI Entrez Gene Database, 6653)

Increased expression (250):
CASP10, ATF3, LCN2, LTF, IFI44L, MMP7, GIMAP4, ALOX5, MX1, GIMAP6, TNFSF10, IFITM1, IFI44, IFI6, OAS1, CFB, NIBAN1, LGALS3BP, PTK2, LPAR6, ALCAM, AZGP1, LST1, ID4, OAS2,
TSPAN8, CPVL, IFI27, FAM171A1, BIN1, C5AR1, CYBB, EVI2A, TADA2A, SLPI, S100P, CHST15, HBB, GPRC5A, DCN, IFIT1, CXCL8, CTSS, ABCA8, EGR2, OAS3, CLIC5, RSAD2, GPR65, SPARC,
EIF5A, CX3CR1, CCN2, CFI, TARP, DLK1, PIP, SELL, FRMD4B, SAT1, IFITM3, ADD3, IFIT3, NTRK2, IFITM2, RCBTB2, NEBL, CD52, HERC6, PLAUR, EGR3, SFRP4, FABP7, DNAJC12, ANXA1,
SP110, AIF1, ELF3, RNF144A, RNASE6, TM4SF1, CD300A, LYPD1, CEMIP, CXCL12, AQP3, MYBPC1, ICAM2, TACSTD2, PDZK1IP1, CEACAM6, ECM2, GASK1B, HERC5, TPM4, CCL20, RTP4, OLFML3, CD93, IFI35,
MXRA7, ECM1, SRPX2, SIRT3, CSGALNACT1, LY96, DKK3, NPIPB3, NCF2, MBD1, PSMB8, KLK10, MYO1C, ITGAM, SLC44A4, FOXO1, CNP, ACP5, ISG15, MX2, FXYD5, FCN1, SH3BGR, NRIP3, CLEC4A,
STEAP1, LAPTM4B, TMC5, IFIT5, GPR171, RCAN1, HSPA6, KLK6, AGTR1, CLEC7A, NAMPT, FRZB, CYTIP, CYTL1, WFDC2, AKAP12, TLR1, LIF, PSMB9, CD48, LAPTM5, NKX3-1, GSTO1, LSP1, IGF1,
OASL, CRISPLD2, GALNT6, ALOX5AP, FPR1, LXN, MNDA, FYB1, IL1RN, PUF60, MSR1, APOL6, IRF7, ACTA2, SLAMF7, CD86, BHLHE41, TRIP6, MUC16, RNF167, FCGR2A, CLEC2B, LGALS13, IFIT2, VCAN,
CCNA2, SORBS1, LEF1, SP140L, HCP5, C1orf54, TSPYL5, USP18, GIMAP5, JAM3, SLN, MS4A4A, LDLRAD4, SCUBE2, SORD, DDX60, ASNS, APOL2, PROS1, SELPLG, PAK1, FCER1A, MAGT1, ERAP2, PHLDA1,
APOBEC3A, CASP4, HLA-DRB1, ARID4A, TM6SF1, PEG3, TLR7, COL5A2, TRIM68, JAG1, OPTN, PGGHG, PADI2, IL2RG, RGS10, RIGI, CAPN3, TIMM9, BEX4, TSPAN1, TRAT1, MARCKS, FBLN5, RNF125, RELB,
HBD, TCN1, MB, GEM, IRF1, RGS1, MAL, NR4A2, KLK8, CPA3, LCP2, CDH6, GBP1, COL14A1, CEACAM5, ARAP2, LY86, TSPAN31, UBE2L6, PLEKHB1, DHRS9, HLA-DQA1, DYSF, ANXA3, PRKCH

Decreased expression (249):
GAPDH, GLOD4, POLG2, TIMM22, SLC6A8, TMT1A, CA12, TNC, PLXNA1, SLC3A1, PLOD2, ANPEP, MAOA, L1CAM, ENPP2, KCNN2, UGT2B17, IGSF3, POSTN, GOLGA8A, CDH3, NEAT1, LUC7L3, REV3L, DNMT1,
PNISR, CTSA, CBX1, PANK3, HSD17B2, LPCAT1, DSP, SLC38A1, KRT8, NME3, CD40, MMP1, C14orf132, FAM3C, KRT19, TRMT112, FOXD1, LGR4, CHST2, TRIM37, GSTA1, OBSL1, PPL, CROCCP2, CARMIL1,
IMPA2, MYBL1, SDC2, HDHD5, MAN1A2, FTH1, CCNG2, SLC25A1, MGLL, ARL6IP1, ADAMDEC1, HOXA11, TOB1, UGT2B15, TFF3, CBX6, PCK1, LRP8, HACD2, AMDHD2, SLIT2, PRDX2, PRSS12, STAP2, USO1,
MAMLD1, HMGN5, PIR, PNN, PAPSS1, AKR7A2, RGS13, SAC3D1, ADIRF, GATA2, SLC24A3, ADCY9, METTL3, TFRC, SHROOM2, EXOSC4, CHN1, LSS, VPS51, AKT1, ARL6IP5, MEIS1, AVL9, BEX1, GOLGA4,
PAXIP1, CHGB, PRL, AKAP9, HMGB3, SLC75A1, EML3, NETO2, HAUS3, ANKS1A, LGALS4, WASF1, SETBP1, APOC3, TNS3, MYCN, MAGEA3, TWF1, TSC2, FADS3, SRSF10, PAX5, KIF23, PRC1, THSD7A,
DKFZP586I1420, FBXO5, GNA11, ADCY1, RSRP1, TMEM14A, KIF20A, SATB2, SEPTIN11, CENPX, ABCA3, CD9, AGPAT5, CCND1, OLFM1, SRSF1, ANTKMT, MTMR4, GPR87, SLC25A6, EDRF1, ROCK1, CHEK2, RAD23B, BSG,
CHGA, AHNAK, ATP6V1C1, REV1, ANXA5, TTR, FAM13A, FOXE1, CEBPA, EFHD1, NCAPG, PCOLCE2, CDKN2A, KIF14, AP2S1, HNRNPR, MEX3C, SPINK1, DDX3X, NDRG1, NPR3, MYT1L, MELK, NPTN, DCPH1,
RETSAT, SLC20A1, IGF2BP3, PLXNA2, BCHE, CENPE, LUC7L, RIMBP2, NDC80, NBEA, LOC730101, MPPED2, KCNK3, NBPF10, DDAH1, TUSC3, PURA, RABL6, HERC2, GTSE1, MXI1, SERPINB5, PCLAF, FNDC3B, ZG16,
GSE1, TSR3, PHACTR2, SFTPB, SI, NNT, HOXC10, PCF11, GNAZ, ACOT7, FEM1B, KRAS, SAXO6, ANKRD12, PDXDC1, E4F1, NOTCH1, ARHGAP35, PTGER4, TASOR2, RAD51AP1, BRD2, ACKR3, DBF4, RAB1A,
PI4KA, EIF5B, CCL19, ZBTB35, AP5M1, APMAP, MGAT4B, GRHPR, REG1A, MZF1, SPSB3, BAD, HOXC6, CKAP2, GPX3, SLC35D1, PILRB, LDOC1, ARHGEF40, RAB11FIP3, EMP2, KCNQ2, PRODH, SLTM

Link: https://ncbi.nlm.nih.gov/gene/6653
